# CPC016 HT29 6H-strophantine octahydrate-10.0

Organism: Homo sapiens
Source: Enrichr library LINCS L1000 Chem Pert
Set type: genes differentially expressed after treatment with a drug or compound
Resource: https://clue.io/

Up-regulated or higher (122):
- ABLIM1 (actin binding LIM protein 1)
- ADAMTS7 (ADAM metallopeptidase with thrombospondin type 1 motif 7)
- ADAP2 (ArfGAP with dual PH domains 2)
- AK2 (adenylate kinase 2)
- AKR1B1 (aldo-keto reductase family 1 member B)
- AMDHD2 (amidohydrolase domain containing 2)
- ANGPTL2 (angiopoietin like 2)
- APMAP (adipocyte plasma membrane associated protein)
- APOE (apolipoprotein E)
- APOO (apolipoprotein O)
- ARHGAP28 (Rho GTPase activating protein 28)
- ARHGAP33 (Rho GTPase activating protein 33)
- ARHGAP35 (Rho GTPase activating protein 35)
- ARHGEF7 (Rho guanine nucleotide exchange factor 7)
- ASIC2 (acid sensing ion channel subunit 2)
- ATP11A (ATPase phospholipid transporting 11A)
- ATP1A1 (ATPase Na+/K+ transporting subunit alpha 1)
- ATP1B2 (ATPase Na+/K+ transporting subunit beta 2)
- ATP2B1 (ATPase plasma membrane Ca2+ transporting 1)
- ATP2B3 (ATPase plasma membrane Ca2+ transporting 3)
- ATP6V1C1 (ATPase H+ transporting V1 subunit C1)
- AURKA (aurora kinase A)
- BAHCC1 (BAH domain and coiled-coil containing 1)
- BATF (basic leucine zipper ATF-like transcription factor)
- BCLAF1 (BCL2 associated transcription factor 1)
- BLTP1 (bridge-like lipid transfer protein family member 1)
- C1QA (complement C1q A chain)
- C1QB (complement C1q B chain)
- CA12 (carbonic anhydrase 12)
- CA14 (carbonic anhydrase 14)
- CA4 (carbonic anhydrase 4)
- CACNA1D (calcium voltage-gated channel subunit alpha1 D)
- CACNG4 (calcium voltage-gated channel auxiliary subunit gamma 4)
- CACNG5 (calcium voltage-gated channel auxiliary subunit gamma 5)
- CACYBP (calcyclin binding protein)
- CALU (calumenin)
- CARMIL1 (capping protein regulator and myosin 1 linker 1)
- CBFA2T2 (CBFA2/RUNX1 partner transcriptional co-repressor 2)
- CCDC22 (CCC complex scaffolding subunit CCDC22)
- CCL19 (C-C motif chemokine ligand 19)
- CCND2 (cyclin D2)
- CCR9 (C-C motif chemokine receptor 9)
- CD44 (CD44 molecule (IN blood group))
- CD59 (CD59 molecule (CD59 blood group))
- CDC14B (cell division cycle 14B)
- CDK13 (cyclin dependent kinase 13)
- CDK17 (cyclin dependent kinase 17)
- CHD8 (chromodomain helicase DNA binding protein 8)
- CLCN7 (Cl-/H+ antiporter 7)
- COIL (coilin)
- COL1A1 (collagen type I alpha 1 chain)
- COQ8A (coenzyme Q8A)
- CTRL (chymotrypsin like)
- DGCR11 (DiGeorge syndrome critical region gene 11)
- DSG2 (desmoglein 2)
- DSN1 (DSN1 component of MIS12 kinetochore complex)
- DUSP5 (dual specificity phosphatase 5)
- EDA (ectodysplasin A)
- EDEM3 (ER degradation enhancing alpha-mannosidase like protein 3)
- EGFR (epidermal growth factor receptor)
- EN1 (engrailed homeobox 1)
- EP400 (E1A binding protein p400)
- EPPK1 (epiplakin 1)
- EPS8L1 (EPS8 signaling adaptor L1)
- ESR1 (estrogen receptor 1)
- FAAP100 (FA core complex associated protein 100)
- FAM149B1 (family with sequence similarity 149 member B1)
- FAM153A (family with sequence similarity 153 member A)
- FBXW10B (F-box and WD repeat domain containing 10B)
- FDFT1 (farnesyl-diphosphate farnesyltransferase 1)
- FN1 (fibronectin 1)
- GABRB3 (gamma-aminobutyric acid type A receptor subunit beta3)
- GGA2 (golgi associated, gamma adaptin ear containing, ARF binding protein 2)
- GLP2R (glucagon like peptide 2 receptor)
- GNA15 (G protein subunit alpha 15)
- GPC1 (glypican 1)
- GPR107 (G protein-coupled receptor 107)
- GPR22 (G protein-coupled receptor 22)
- GTSE1 (G2 and S-phase expressed 1)
- GULP1 (GULP PTB domain containing engulfment adaptor 1)
- GYS1 (glycogen synthase 1)
- HAGH (hydroxyacylglutathione hydrolase)
- HDAC6 (histone deacetylase 6)
- HEMK1 (HemK methyltransferase 1, mitochondrial release factors N(5)-glutamine)
- HLA-DRA (major histocompatibility complex, class II, DR alpha)
- HLF (HLF transcription factor, PAR bZIP family member)
- HNF4G (hepatocyte nuclear factor 4 gamma)
- HNRNPAB (heterogeneous nuclear ribonucleoprotein A/B)
- HOMER2 (homer scaffold protein 2)
- HTR5A (5-hydroxytryptamine receptor 5A)
- ICOS (inducible T cell costimulator)
- IVNS1ABP (influenza virus NS1A binding protein)
- JPT2 (Jupiter microtubule associated homolog 2)
- KIF2C (kinesin family member 2C)
- LAP3 (leucine aminopeptidase 3)
- MPIG6B (megakaryocyte and platelet inhibitory receptor G6b)
- MYOZ2 (myozenin 2)
- NABP1 (nucleic acid binding protein 1)
- NALF1 (NALCN channel auxiliary factor 1)
- NAXD (NAD(P)HX dehydratase)
- NOS3 (nitric oxide synthase 3)
- NOTCH1 (notch receptor 1)
- NPR2 (natriuretic peptide receptor 2)
- NRF1 (nuclear respiratory factor 1)
- NUSAP1 (nucleolar and spindle associated protein 1)
- PAIP1 (poly(A) binding protein interacting protein 1)
- PHKG2 (phosphorylase kinase catalytic subunit gamma 2)
- PPIL2 (peptidylprolyl isomerase like 2)
- PRKAG2 (protein kinase AMP-activated non-catalytic subunit gamma 2)
- RAC2 (Rac family small GTPase 2)
- RAD50 (RAD50 double strand break repair protein)
- RBM6 (RNA binding motif protein 6)
- REEP5 (receptor accessory protein 5)
- REG1CP (regenerating family member 1 gamma, pseudogene)
- SH3BP5 (SH3 domain binding protein 5)
- SPAG7 (sperm associated antigen 7)
- ST6GAL1 (ST6 beta-galactoside alpha-2,6-sialyltransferase 1)
- TAF1A (TATA-box binding protein associated factor, RNA polymerase I subunit A)
- TMEM230 (transmembrane protein 230)
- TNK2 (tyrosine kinase non receptor 2)
- UBQLN2 (ubiquilin 2)
- UTP14A (UTP14A small subunit processome component)

Down-regulated or lower (28):
ICAM3, CYP2E1, JMJD7, TERF2IP, EML3, PRR5, BLMH, MELK, EPOR, ANK1, TRIB3, SNHG20, DTX2, FHL1, PCLAF, NUDT21, OXCT1, NR4A3, DAXX, CENPC, OR1D2, LOC145678, ITGB4, MVB12B, ID4,
RERGL, BRD3OS, HUNK
